Organism: Homo sapiens
Source: Enrichr library LINCS L1000 Chem Pert
Set type: genes differentially expressed after treatment with a drug or compound
Resource: https://clue.io/

Up-regulated or higher (59):
ADH5, ARID4A, ARID5B, BAZ2A, BBIP1, BCR, BHLHE40, CAD, CCDC30, CCL25, CEP76, CPD, CRIM1, CTBP2, CTRB2, CYP2W1, DICER1, FAM234B, FBXO9, FOXC2, GRID2, GTF2H3, H2BC8, HCRT, HSD17B11,
HSPA1L, IDUA, INVS, IRS4, KAT7, KHDRBS3, KLHL26, LILRB3, LMX1B, MPZL1, MT1G, MVB12B, NPHP4, NPTN, NR0B1, NR0B2, NRXN3, OGFRL1, PCLAF, PNP, PPFIBP1, PROS1, PRPF18, PTK2B, PYY,
SLC25A13, SLC27A3, SLC29A1, TBC1D1, TJAP1, UBQLN2, ZKSCAN5, ZNF821, ZNF83

Down-regulated or lower (97):
ADAM3A, ADCY2, AHCYL2, AKR1C1, ALAD, AMD1, ANXA2, ARHGAP25, ARHGAP28, ARL1, ARMH3, ARNT, ATP6V1D, ATP8B4, BABAM2, BAHD1, BCAT1, BCL7A, BMP7, C6orf62, CA12, CAMK2A, CAPNS1, CASP10, CASP3,
CBX8, CCDC33, CCDC40, CCHCR1, CCT5, CD84, CDK2, CDS2, CENPC, CLSTN1, CNOT4, COCH, CRB1, CSNK1A1, CTNNA1, CXCR3, CYP1A1, DCAKD, DCP1A, DCPS, DDX19A, DDX27, DNAJC9, DRD1, DSG2,
DYNLL1, EED, EEF1G, EIF4EBP1, EMC9, EML3, ERN1, FKBP4, FLJ11292, FMO2, FNDC3A, FXYD5, GATA3, GDF2, GGA1, GPRC5B, GPX7, GUCY1A2, GUK1, HAND2, HDGFL3, HLA-DRB6, HLF, HLTF, IFNA2,
IKBKE, JMJD6, KIFBP, MAPKAPK5, MOG, NOP14-AS1, P2RY13, PFKL, PIN1, PTPRC, PYGL, RAB31, RETREG2, SACK1E, SHLD2, SIRAL2, SLC35F6, STAT5B, TGFBR2, TIMM17B, TOR1A, WIPF2

Gene set: CPD001 MCF7 24H-chlorhexidine-10.0
